# CPC009 HEPG2 6H-BRD-K38634661-10.0

Organism: Homo sapiens
Source: Enrichr library LINCS L1000 Chem Pert
Set type: genes differentially expressed after treatment with a drug or compound
Resource: https://clue.io/

Up-regulated or higher (50):
ACSBG1 ADAMTS7 ADH5 ATRAID BCL6 BCLAF1 CALU CARMIL1 CASP1 CDH4 CEP135 CHD8 COLGALT2 CYLD DEXI DNAI2 DNPH1 EDA2R EDNRB EI24 GNL2 GSDME GTF2H3 GYG2 HNRNPA3
HNRNPH2 JAK2 KIF5C MFNG MVB12B NALF2 NPEPL1 NTRK2 NUDT21 PKLR PPP2R5D PTK2B RAD50 REEP4 RFX1 RPA1 RPL18 RREB1 SH3BP5 SLC5A6 SOX11 UTP14A WNT7A WSB2 ZNF148

Down-regulated or lower (22):
AOAH ARTN ATF5 ATP5PO BSPRY CABP2 CLCNKB DECR2 FBLN1 FGA GJB5 GPRASP3 HSPH1 ILK ITGBL1 KAZN MELK PAIP1 RARB SPAG1 ST6GAL1 SUB1
